Gene set: CRCGN016_MCF10A.TP53.M_24H:G03
Species: Homo sapiens
Database: Harmonizome dataset Carcinogenome Chemical Perturbation Carcinogenicity Signatures
Description: theophylline 11.33 um perturbation at 24 h in MCF10A.TP53.M (Carcinogenome)
Set type: small molecule perturbation
Association: gene-small molecule perturbation associations by differential expression of gene following small molecule perturbation
Measurement: gene expression by L1000 assay

Increased expression (25):
ST3GAL5 CCDC85B ACAA1 PKIG SPAG4 ATG101 UBXN6 PMM2 GUK1 DENND2D MTMR14 COMP CDC34 INTS15 EDN1 PXDC1 RRP12 MELK TSSC4 AMPD2 MCRS1 COG2 STRN4 LPCAT1 WDR46

Decreased expression (21):
ANKRD10, TIMM9, PUF60, ALDH7A1, HAT1, PPP2R5E, PSIP1, DNAJC15, TXNRD1, IQGAP1, PCNA, ACTR10, TGFBR3, PSMA3, GTF3C3, NUDT9, TFG, CNIH1, FMO1, OXA1L, MAP3K2
